Organism: Homo sapiens
Source: Enrichr library LINCS L1000 Chem Pert
Set type: genes differentially expressed after treatment with a drug or compound
Resource: https://clue.io/

Up-regulated or higher (212):
CLU, ABCA5, APLP1, ESRRA, PRPF18, AQP4, ASGR2, KIR3DL1, NRXN2, RASA1, COQ8A, DR1, GTF2H3, CDKN2D, SLC22A1, CAT, EPB41L1, CD4, AP1S1, CCNA2, ALDH7A1, ZWINT, CDKN2A, PLXDC1, CRISP1,
ELK1, COL18A1, COL1A1, BIRC2, C6orf62, CCNA1, CCND2, DOCK2, SLC30A10, ENSA, PRKCQ, GNAS, ELP4, COPZ2, CREBL2, CAPN9, TCF20, CCKBR, PACSIN3, CMPK1, DAPK1, AGPAT1, EIF2D, CFH, AKAP17A,
CYP2A7, DBH, GSTM1, CPNE3, MAMLD1, ABCC3, COPS8, TAF7L, FOSL2, DENND5B, ACADL, IGHM, REX1BD, MAPKAPK5, GRN, AKR1C2, FRS2, SLC38A6, APOE, CREG1, SLC29A1, ATP8B3, ACLY, ASRGL1, PLXND1,
CTNNA1, HTR5A, MAP3K4, SOD2, MIA2, RFPL2, MELK, EN2, A4GALT, DLEC1, C6orf120, LIG3, NPTN, LHFPL6, SPPL2B, SLC27A3, RELB, DUSP1, APIP, RIPOR1, GNAI3, ABR, CEP85, AP2B1, HFE,
CD33, PODXL, HIC2, LHCGR, AMHR2, DHRS12, PTK2B, ACKR4, SRPK3, CEP68, DSG2, JAG2, TRANK1, CDC20, ZXDB, FSHB, F10, FCGR2C, EDA, GHR, DDR1, CD163, CASQ2, CRH, CHIT1,
VWA7, CDS2, ANGPTL4, PPIG, H2AX, CALCRL, CHMP4A, LAMA3, NFIB, CACNA1F, APEH, C9orf40, ARL4C, PLPBP, FYN, CDK13, NAXD, PLS1, CACYBP, CA12, DUSP22, FUT1, CCDC144A, ZXDC, DDX52,
ZNF586, DLGAP1, TEDC2, BAP1, HSPH1, DYRK1A, CAPN1, VCAM1, LAMP2, RNASEH2A, NSG2, CXCR6, ZNF91, AMDHD2, GRK6, HOMER3, ETV2, DST, GADD45A, DICER1, CTBP1, CHRNA2, PLXNB1, FGF8, BNIP3,
CACNA1D, CELSR3, IL22RA1, APBB2, CD3E, FAM224A, AKR1C3, RMC1, HMOX2, CIB2, NEU2, DNAH3, PAGR1, CPNE6, EPOR, NOTCH1, IGFBP1, NR0B2, DNMT3L, AURKA, FBXO24, PKP3, SRC, ARHGAP28, MCOLN1,
BAX, DMTN, SDHAF3, OGFRL1, PLXNA1, APLNR, PPP6R1, MLLT11, COPS7B, C10orf95, IDE, ANK2

Down-regulated or lower (132):
- ASGR1 (asialoglycoprotein receptor 1)
- APOB (apolipoprotein B)
- NOC2L (NOC2 like nucleolar associated transcriptional repressor)
- MOG (myelin oligodendrocyte glycoprotein)
- SMNDC1 (survival motor neuron domain containing 1)
- HRH3 (histamine receptor H3)
- NUSAP1 (nucleolar and spindle associated protein 1)
- CHD3 (chromodomain helicase DNA binding protein 3)
- ATG9A (autophagy related 9A)
- HLA-DMA (major histocompatibility complex, class II, DM alpha)
- CTSE (cathepsin E)
- ATP2B3 (ATPase plasma membrane Ca2+ transporting 3)
- ASMT (acetylserotonin O-methyltransferase)
- P2RY13 (purinergic receptor P2Y13)
- DNAJC4 (DnaJ heat shock protein family (Hsp40) member C4)
- METTL4 (methyltransferase 4, N6-adenosine)
- GPR137 (G protein-coupled receptor 137)
- FBXO11 (F-box protein 11)
- ALDOC (aldolase, fructose-bisphosphate C)
- COL6A1 (collagen type VI alpha 1 chain)
- JMJD6 (jumonji domain containing 6, arginine demethylase and lysine hydroxylase)
- KCND3 (potassium voltage-gated channel subfamily D member 3)
- KCNK5 (potassium two pore domain channel subfamily K member 5)
- ASAH1 (N-acylsphingosine amidohydrolase 1)
- EVI2B (ecotropic viral integration site 2B)
- NOSIP (nitric oxide synthase interacting protein)
- CASP3 (caspase 3)
- GAPDH (glyceraldehyde-3-phosphate dehydrogenase)
- EXOSC4 (exosome component 4)
- PIK3CA (phosphatidylinositol-4,5-bisphosphate 3-kinase catalytic subunit alpha)
- DICER1 (dicer 1, ribonuclease III)
- KBTBD2 (kelch repeat and BTB domain containing 2)
- DNAH17 (dynein axonemal heavy chain 17)
- LINC01565 (long independently transcribed non-coding RNA 1565)
- CDV3 (CDV3 homolog)
- FBLN2 (fibulin 2)
- HUS1 (HUS1 checkpoint clamp component)
- FBXO21 (F-box protein 21)
- CDH3 (cadherin 3)
- FAM149B1 (family with sequence similarity 149 member B1)
- ARHGEF17 (Rho guanine nucleotide exchange factor 17)
- AGK (acylglycerol kinase)
- HFE (homeostatic iron regulator)
- ERAP1 (endoplasmic reticulum aminopeptidase 1)
- CSPG5 (chondroitin sulfate proteoglycan 5)
- PPM1H (protein phosphatase, Mg2+/Mn2+ dependent 1H)
- ADD3 (adducin 3)
- CGGBP1 (CGG triplet repeat binding protein 1)
- DOCK6 (dedicator of cytokinesis 6)
- AKAP13 (A-kinase anchoring protein 13)
- MYO1F (myosin IF)
- ACTR2 (actin related protein 2)
- DAXX (death domain associated protein)
- CGA (glycoprotein hormones, alpha polypeptide)
- RLBP1 (retinaldehyde binding protein 1)
- BAHCC1 (BAH domain and coiled-coil containing 1)
- ATP2A3 (ATPase sarcoplasmic/endoplasmic reticulum Ca2+ transporting 3)
- FDFT1 (farnesyl-diphosphate farnesyltransferase 1)
- CREB3L1 (cAMP responsive element binding protein 3 like 1)
- ADCY2 (adenylate cyclase 2)
- CASP1 (caspase 1)
- DNAI2 (dynein axonemal intermediate chain 2)
- PCM1 (pericentriolar material 1)
- B3GNT1
- FHL2 (four and a half LIM domains 2)
- CRHR2 (corticotropin releasing hormone receptor 2)
- CD4 (CD4 molecule)
- ZNF148 (zinc finger protein 148)
- ARHGAP25 (Rho GTPase activating protein 25)
- MNAT1 (MNAT1 component of CDK activating kinase)
- BMP4 (bone morphogenetic protein 4)
- RAC2 (Rac family small GTPase 2)
- GNPAT (glyceronephosphate O-acyltransferase)
- CAPZA2 (capping actin protein of muscle Z-line subunit alpha 2)
- LIPA (lipase A, lysosomal acid type)
- S100A13 (S100 calcium binding protein A13)
- TMCO1 (transmembrane and coiled-coil domains 1)
- DCAF7 (DDB1 and CUL4 associated factor 7)
- DIMT1 (DIM1 rRNA methyltransferase and ribosome maturation factor)
- ASB9 (ankyrin repeat and SOCS box containing 9)
- NPRL3 (NPR3 like, GATOR1 complex subunit)
- PDE4DIP (phosphodiesterase 4D interacting protein)
- RPAP1 (RNA polymerase II associated protein 1)
- ARAP2 (ArfGAP with RhoGAP domain, ankyrin repeat and PH domain 2)
- DNAJC6 (DnaJ heat shock protein family (Hsp40) member C6)
- CD3G (CD3 gamma subunit of T-cell receptor complex)
- IGF2R (insulin like growth factor 2 receptor)
- ELK4 (ETS transcription factor ELK4)
- CLIC3 (CLIC family member 3)
- RFX5 (regulatory factor X5)
- FZD1 (frizzled class receptor 1)
- COLQ (collagen like tail subunit of asymmetric acetylcholinesterase)
- HUNK (hormonally up-regulated Neu-associated kinase)
- ASPN (asporin)
- ADSL (adenylosuccinate lyase)
- DIPK2B (divergent protein kinase domain 2B)
- NALF2 (NALCN channel auxiliary factor 2)
- ASB4 (ankyrin repeat and SOCS box containing 4)
- CCDC93 (CCC complex scaffolding subunit CCDC93)
- DMAC2L (distal membrane arm assembly component 2 like)
- COLEC12 (collectin subfamily member 12)
- ARID4B (AT-rich interaction domain 4B)
- B3GALT1 (beta-1,3-galactosyltransferase 1)
- DSP (desmoplakin)
- TMPRSS3 (transmembrane serine protease 3)
- GPR161 (G protein-coupled receptor 161)
- FGFR2 (fibroblast growth factor receptor 2)
- DDX43 (DEAD-box helicase 43)
- MYO10 (myosin X)
- PAN2 (poly(A) specific ribonuclease subunit PAN2)
- ATP2C1 (ATPase secretory pathway Ca2+ transporting 1)
- GABRR2 (gamma-aminobutyric acid type A receptor subunit rho2)
- CCHCR1 (coiled-coil alpha-helical rod protein 1)
- DBP (D-box binding PAR bZIP transcription factor)
- TUBB6 (tubulin beta 6 class V)
- USP14 (ubiquitin specific peptidase 14)
- STAT5B (signal transducer and activator of transcription 5B)
- ARHGEF12 (Rho guanine nucleotide exchange factor 12)
- MYCBP (MYC binding protein)
- VAV3 (vav guanine nucleotide exchange factor 3)
- CDK5RAP3 (CDK5 regulatory subunit associated protein 3)
- TCERG1 (transcription elongation regulator 1)
- ARHGAP32 (Rho GTPase activating protein 32)
- HNRNPDL (heterogeneous nuclear ribonucleoprotein D like)
- EYA2 (EYA transcriptional coactivator and phosphatase 2)
- ATP9A (ATPase phospholipid transporting 9A)
- TRIO (trio Rho guanine nucleotide exchange factor)
- SH3BP5 (SH3 domain binding protein 5)
- ZNRF4 (zinc and ring finger 4)
- TRAPPC6A (trafficking protein particle complex subunit 6A)
- CISD1 (CDGSH iron sulfur domain 1)
- IL16 (interleukin 16)

Set: CPC018 MCF7 6H-trichostatin a-10.0
